isoflurane 3763 rat GSE6433 sample 3653
Rattus norvegicus, Enrichr library Drug Perturbations from GEO

Study: GSE6433
Set type: genes differentially expressed after treatment with a drug or compound
Resource: http://www.ncbi.nlm.nih.gov/geo/

Up-regulated or higher (310):
Acaa2, Acr, Actb, Acy1, Adk, Agrn, Ak1, Aldh1a1, Aldh6a1, Aldoa, Aldoc, Amph, Ap2m1, Ap2s1, Aplp2, App, Atp1a2, Atp2a3, Atp5f1a, Atp5f1b, Atp5f1c, Atp6ap1, Atp6v0a1, Atp9b, Aurkaip1,
Bin1, Bsg, Calb1, Calb2, Calm2, Calm3, Calr, Camk2b, Camk2n2, Cap2, Capza2, Casq1, Cd59b, Cd63, Cd81, Cdipt, Cdk16, Cfl1, Chgb, Chn2, Ckb, Clta, Cltc, Cnbp, Cntnap1,
Col8a1, Comt, Cox5b, Cox7b, Crmp1, Crp, Cspg5, Cst3, Ctsb, Cxxc5, Cyp3a23-3a1, Cyp4f6, Dbn1, Dctn1, Ddrgk1, Ddt, Dgcr6, Dgkz, Dlgap1, Dnm1, Dpp6, Dync1h1, Dync1i1, Ech1, Echs1,
Eef1a1, Eef1a2, Eef1g, Eln, Eno1, Eno2, Enpp2, F2r, Fat2, Fez1, Fgf9, Flot1, Flot2, Foxn3, Fth1, G6pd, Gabarapl2, Gabra6, Gabrd, Gak, Gatm, Gdi1, Gls, Glul, Gnao1,
Gnas, Gnb1, Grb2, Grin2c, Grina, Grk2, Grm4, Grn, H1f0, H2az1, H3f3b, Hcrt, Hes3, Hlf, Hmga1, HNRNPA3-PS1, Hnrnpab, Hnrnpk, Hras, Hspa9, Huwe1, Id2, Ifitm10, Igfbp2, Inpp5d,
Insig1, Itm2b, Jup, Kcnc1, Ldhb, Lgals1, Aatk, LOC100233206, LOC100362049, LOC100362110, LOC100364212, Rbm39, LOC361942, LOC499182, Mag, Mal, Map1lc3a, Map3k12, Mapk3, Mapk6, Mapk8ip1, Mapk8ip2, Mapkapk2, Mapt, Mbp,
Med25, Mfsd6, Mif, Mpc1, mt-Atp6, mt-Co1, mt-Co2, mt-Co3, mt-Nd1, mt-Nd2, mt-Nd4, Naca, Ncam1, Ndrg2, Ndufb11, Ndufb6, Nefh, Nefl, Nefm, Nfkbia, Nfyc, Nos1ap, Nr1d1, Nrbp1, Nucleolin,
Oxr1, P4hb, Pabpc4, Paics, Pak1, Pcbp4, Pcp4, Pdk2, Pebp1, Pex14, Pfdn2, Pfkp, Pfn1, Pgk1, Phb2, Pip5k1c, Pitpna, Pitx3, Plat, Plec, Pls3, Pmpcb, Podn, Polr2a, Polr3k,
Ppp1ca, Ppp1cc, Ppp1r10, Ppp1r15a, Ppp1r21, Ppp1r9b, Ppp2r1a, Ppp3r1, Ppt1, Prdx2, Prkar1a, Prkcb, Prkcd, Prnp, Psmc1, Psmc4, Ptma, Ptms, Ptprn, Pvalb, Pygb, Rab5b, Rabac1, Rcn2, Reep2,
Reln, RGD1562378, Rhob, Rnf112, Rph3al, Rpl13a, Rpl19, Rpl21, Rpl24, Rpl39, Rpl7a, Rpn1, Rps12, Rps18, Rps29, Rpsa, Rraga, RT1-CE16, Rt1-ec2, Rtn1, Schip1, Scn1a, Scn1b, Sdha, Sec62,
Serbp1, Sgk1, Slc16a1, Slc25a11, Slc25a23, Slc25a4, Slc2a1, Slc3a2, Slc4a4, Slc6a1, Slc6a9, Slc9a1, Snap25, Snap91, Sncb, Snn, Snrnp70, Snrpn, Sparc, Sparcl1, Srsf11, Srsf5, Ssh3, Ssr3, Stk3,
Stmn4, Stx1b, Stxbp1, Suox, Syp, Syt4, Syt5, Tcf4, Thy1, Timm23, Tkt, Tmsb4x, Tnfrsf1a, Tnrc6b, Tpt1, Trappc1, Tspo, Tst, Ttr, Tuba1b, Tubb4b, Ubald1, Ubc, Ucp2, Unc5b,
Uqcrfs1, Uso1, Vamp1, Vamp2, Vps52, Vsnl1, Xpnpep1, Ywhah, ZH16, Zmym3

Down-regulated or lower (290):
Rps3, Rps21, Rpl37, Nrn1, Tsc22d1, Eif4a2, Cplx1, Bex3, Eef2, Akap11, Trappc3, Ubb, Exoc6, Rpl9, Hes5, Adam2, Rnh1, Qdpr, Rpl36, Ppp2r2b, Rpl27a, Cox6b1, P4ha1, Alas2, Actg1,
Pmepa1, Sub1, Rps2, Rpl11, Rpl23, Rpl15, Ywhab, B4galt6, Ptch1, Fhl2, Gucy1a1, Gaa, Prss22, Rab6a, Plp1, Egr4, Ckmt1, Vim, Zfp36l1, Ppib, Fau, Gpx1, Hsp90aa1, Vgf, Rps3a,
Cyp2a1, Camk2n1, Mfge8, Rpl17-ps1, Cyb5a, Rara, Cox8a, Tspan17, Pja2, Rps23, Rps4x, Adora2a, Rpl8, Ube2a, Clu, Nme2, Xpo7, Pttg1, Rpl22, Rplp0, Ndufb5, Ddr1, Klf6, Mboat7, Bcat1,
mt-Cytb, Rps5, Ctss, Cyp2d2, Gabrb1, Uchl1, Ctbp1, B2m, Ctxn1, Ywhag, LOC100363434, Lamp1, Ptpn5, Mt3, Lep, Rps27a, Uba52, Eif5b, Chst10, Slc1a3, Higd2a, P2ry4, Rpl10, Tbc1d2b, Grm5,
Gda, Inhba, Taok1, Kcnj4, Phgdh, Apoe, Nedd8, Cx3cl1, Pacs1, Kng1, Pomp, B4galt1, Rgcc, Lyz2, Adgrl1, Ptn, Inpp4a, Psme2, Rpl6, Rbbp7, Enpp1, Ngfr, Pax8, Sod2, Psma4,
Fkbp1a, Psme1, Penk, Rps7, Coro1a, Nrgn, Or1f20, Mef2d, Basp1, Ppia, Rps14, Rplp2, Cox4i1, Rpl32l3, LOC100361259, Mdh1, Adcy3, Cdk17, Coro7, B3gat1, Dad1, Ndufb8, Oaz1, Tac1, Or1f32,
Atp1b1, Cyb5r3, Cdo1, Ndufb10, Rps16, Sst, Smad9, Rpl12, Gstm5, Fcer2, Hspb1, Chdh, Rpl36al1, Tma7, Calm1, Ptgds, Copz1, Pde1b, Ppp2cb, Tnfrsf11b, Psmb4, Gstm1, Acly, Rab10, Cox7a2l,
Bcan, Rps24l7, Gpx4, Ppp1r2, Stx1a, Fkbp2, Cck, Uqcr11, RT1-CE12, Chn1, Ube2j2, Psma7, LOC687048, Slc3a1, Ppt2, Ftl1, Rasgrp1, Faim2, Id3, Rps15a, Rpl12l2, Hpcal4, Mecr, Hspa8, Gfap,
Mgst3, Nell2, Mt1a, Grik5, Cpe, Rps26, Chchd6, Ndufb4, Ndufs4, Ndrg4, Hsp90ab1, Syn1, Ndufa8, Olr1469, Tfrc, Sycn, Arc, Abcc6, Pdp1, Camkv, Rnase4, Gng7, Kcnf1, Amh, Tpi1,
Gstm7, Cdc37, Golga2, Irgq, Mrfap1, Sv2b, Prkar1b, Klf13, Oxt, Ywhaz, Atp6v0c, Cxcr1, Rab11fip3, Grip2, RT1-A2, Sh3gl1, Arpc4, Abi2, Nckap1, Gapdh, Cox6a1, Gamt, Or4c52, Atp6v1f, Myl6b,
mt-Nd5, Alkbh7, Slc14a2, Dnajb1, Dynlrb1, Tmbim6, Dynll1, Ndrg3, Tuba1a, Sod1, Spock2, Atp5mc1, Stard3, Ccng1, St3gal5, Unc50, Cbfb, Uqcrc2, Mgst2, Lin7b, Eif4g2, Mapk1, Rps8, Ndufv2, Crybb3,
Fabp6, Tspan3, Serinc1, Ptprj, Cpq, LOC100361879, Bckdhb, Avp, Inf2, OLR1696, Dnaaf9, Gucy2d, Lim2, Ccnd2, RGD1562409
